Citalopram (hydrobromide)_NCI-H23
Homo sapiens, Harmonizome dataset Tahoe Therapeutics Tahoe 100M Perturbation Atlas

Citalopram (hydrobromide) perturbation in NCI-H23 cell line (Tahoe Therapeutics)

Set type: drug perturbation
Association: gene-drug perturbation associations by differential expression of gene following drug perturbation
Measurement: gene expression by RNA-seq

Increased expression (100):
AKAP12, ITPR2, THSD4, MTHFD1L, RAD51B, MCL1, PDE10A, GRAMD1B, AFF3, VMP1, TANC2, GBE1, DOCK5, PHLDB2, KCNMA1, OSMR, IMMP2L, SHANK2, TPM3, ACTN1, SMURF2, ITGA2, HERC4, EGFR, EML4,
ATXN1, PDE4D, EIF2AK2, CDK17, SAMD4A, ERO1A, SMAD3, SEMA3C, HMGA2, PITPNC1, ITGB1, MACF1, EHBP1, PYGL, WWOX, AEBP2, EIF4G3, TFPI, FMNL2, ATP11A, MYH9, ERC1, PRKCE, CALD1, DDAH1,
POTEF, KPNA4, FNDC3B, RNF213, ASAP1, GSK3B, EGR1, ITSN1, ANO6, LOC102724023, HIVEP2, IFI6, VCL, AKT3, DOCK1, SYNE2, TRIP12, AGAP1, WWTR1, EPAS1, PBX3, PRH1, YAP1, CUX1, VPS13B,
UBE2E2, EXOC4, TAPBP, PRELID2, PHLDA1, CMIP, DIAPH2, MSN, MCTP1, SHC1, PMEPA1, SCD, MMP12, NTSR1, BNIP3L, LPP, ANKRD36, CAPRIN2, LUZP1, PTPN12, ZSWIM6, SRGAP1, LRBA, PTK2, MARCHF4

Decreased expression (100):
GAPDH, HSPA5, TFPI2, HSP90AB1, PTMA, HSP90B1, TMSB10, RPS21, TXNRD1, KDM3A, NAP1L1, RPS3, PABPC1, CALM2, PGK1, HNRNPU, OGA, RPS8, RPL12, HSPD1, WSB1, RPS29, RPLP1, MYL12B, CSDE1,
RPL37, NPM1, RPS27A, RPL26, BBX, RPL34, VIM, HSP90AA1, RPL37A, TAX1BP1, RPLP0, PHIP, RPL23, NIPBL, CCT4, PTGES3, VDAC1, MORF4L2, RPL32, CANX, ZFR, RPL19, GARS1, EIF4A1, ACTG1,
TPI1, RPL38, XPO1, PNISR, MATR3, SRP72, KTN1, RPS12, TAF1D, BSG, RPL13A, ARL6IP1, ACTR2, NOP58, NFE2L2, PPFIA1, KLF6, TOP2A, EIF1, PREPL, TPT1, WBP11, RPL36, RPL17-C18orf32, RPS15,
WDR45B, POLR2A, NCAPD2, FTL, RPS19, H1-0, RPL9, CCND2, RPL5, HNRNPK, MAP3K2, EIF3A, RPS24, MIS18BP1, RPL35A, GOLGA4, YWHAE, RPL8, RPL28, RPS10, CEP95, KIF5B, CAVIN1, NUCKS1, WASF2
